Gene set: Plasma-Derived Exosomal Hsa Circ 0005540 Diagnostic GSE152498 1
Species: Homo sapiens
Database: Enrichr library RNAseq Automatic GEO Signatures Human
Study: GSE152498
Set type: genes differentially expressed between conditions of a GEO RNA-seq study

Up-regulated or higher (250):
A2M, ABCB1, AC013461.1, AC115115.4, ADGRL4, AFDN, AGGF1P8, AGL, AHI1, ALDH5A1, ALDH6A1, ANKRD20A11P, APBB2, ARG2, ARHGAP24, ARHGAP29, ARHGEF10, ARL5B, ARMC10, BBOF1, BBS10, BLZF1, BRD7, C15orf40, C21orf91,
C5orf24, CA8, CAMSAP2, CAPS2, CCDC112, CCDC144BP, CCDC152, CCDC171, CCDC85A, CD28, CEP126, CEP44, CETN3, CISD1, CLEC2B, CLIC2, CLIC5, CLN8, COA8, COL15A1, COPS2, CORO2B, CPNE4, CRYBG3, CTD-2370N5.3,
CWC15, CXCL12, CYYR1, DCUN1D1, DDX18, DMD, DNAJB14, DOCK6, DSC2, DST, DTWD1, DUXAP9, DYNC1LI2, DYNC2H1, DYNLT3, E2F6, EBAG9, EEA1, EHHADH, EIF5A2, EIF5B, EMCN, ENPP2, EPB41L2, EPB41L4A,
ERG, ESF1, ESPN, FABP4, FAM228B, FCN1, FEM1C, FERMT2, FGFRL1, FHL3, FKTN, FMO2, FRA10AC1, FZD4, G2E3, GIN1, GIPC2, GMFB, GNPDA2, GPR160, GRIP1, GYPA, HACD3, HEMGN, HERC2P4,
HLA-DQA2, IL33, IPMK, IRAK1BP1, ITGA1, JCAD, KCTD15, KIAA1217, KIAA1586, KLRF1, LAMA2, LARP7, LCA5, LCMT2, LDB2, LIFR, LLPH, LNX1, LPAR1, LPAR6, LRRC37A3, LRRCC1, LSM5, MCM6, MEOX2,
MFN2, MMAA, MMACHC, MPDZ, MRPS23, MT-ND3, MTARC1, MTATP6P1, MTERF1, MTND1P23, MTND4P12, MTND4P24, MTUS1, MTX3, MUC2, MYEF2, MYH10, NBEAP1, NEBL, NETO2, NEU3, NFIA, NOVA2, NPHP3-ACAD11, NUDT4,
ONECUT1, PAIP2B, PALM2AKAP2, PDE11A, PFDN4, PGM2L1, PHYHD1, PIK3R3, PLCB1, PLCXD2, PLEKHA1, POLK, POMT2, PPFIBP1, PPIP5K2, PREX2, PSAT1, PTPRB, PTPRM, PUM3, PUS7L, PYHIN1, RAB11FIP2, RAB12, RBFOX2,
RBIS, REEP1, RGPD2, RGS18, RLIG1, RP11-507K12.1, RP11-512M8.5, RPAP3, RRP9, SACS, SAMSN1, SCOC, SEPTIN10, SH3BP4, SHE, SIRPA, SKIDA1, SLC14A1, SLC39A10, SLC4A4, SLC5A3, SMARCA1, SMN1, SNRNP48, SNRPB2,
SNX16, SOX6, SRGAP2C, SSB, STARD9, STK38L, SUB1, SVIP, SYNJ2BP, TCEAL9, TCEANC2, TCF4, TEX9, THAP2, TIMP3, TJP1, TLN2, TM4SF1, TMOD2, TP53TG3D, TPM3P9, TRIM2, TRPS1, TSC22D2, TTC14,
TTYH2, TUBE1, UACA, UBXN11, UGGT2, YAP1, ZBTB10, ZCRB1, ZEB1, ZNF121, ZNF322, ZNF333, ZNF347, ZNF441, ZNF480, ZNF528, ZNF583, ZNF654, ZNF701, ZNF704, ZNF713, ZNF736, ZNF780A, ZNF780B, ZNG1F

Down-regulated or lower (250):
GET1, DHDDS, TIMP2, MAPK9, ZNF778, PFKP, SMAD1, USP10, CHMP1A, VPS28, CAMK1, UBA7, CSK, PTK7, TRBV7-5, CHMP6, TSPAN2, RNF170, LAMTOR4, TMEM175, RP11-294C11.5, PDK2, CEMIP, HLA-C, CPNE5,
GNB5, INO80B-WBP1, TMEM222, C11orf24, RP11-793H13.10, JAK3, PRR7, GTF2IRD2B, GCNT1, WDR73, BMP8B, COL4A2, LDLRAP1, RILP, PAQR7, AL513412.1, SLC9A1, EPOR, BLTP3A, RP11-235E17.2, SFXN3, SLC15A4, UNC13D, RYR2, C19orf33,
ITGA2, SUSD3, CAPN11, TMEM91, NR1H2, CACNB1, ADORA2A, GATAD2A, CDIPT, PRKG1, FBXL12, RER1, RASSF7, LAT, LDAH, CCDC57, PTPRF, AGBL5, NAT8B, PVALB, ITGA9, DIPK1B, NPIPP1, WNT11, USF2,
CNN2, CD9, RHOG, AKT2, PACS1, USP31, H2AJ, ITGAM, BICD2, MPST, BSDC1, ITGA6, AKIP1, SHISA5, BZW1P2, GLYATL1P2, PPIF, SLC6A4, MAPK8IP3, GNA15, STAT3, RSU1P1, SLC1A6, NT5M, DDX11L16,
NKIRAS2, SLC25A17, PTCRA, LSM14B, FN3K, CCDC92, RP11-1280N14.3, ARF3, SLC15A2, GSTA6P, H4C15, RP11-403I13.4, MGLL, RECQL5, FAM89B, PTGDR, CHADL, GP5, PYGL, AC127070.1, ZGLP1, PGAP6, PBX1, SEPTIN4, ARHGAP19-SLIT1,
TRAPPC9, HS3ST2, TPD52L2, CDS2, RP11-544M22.13, MCM7, PDLIM7, H2AC16, RRM2P3, ABHD3, FNTB, CYBC1, PLIN3, LGALS12, SLC1A4, RPN2, ERV3-1, NLRX1, ARHGAP45, CAPN1, F2R, RP11-146B14.1, C7orf25, NID2, NDUFA3,
SDC4, HCFC1R1, HPS4, AC138969.4, PDZK1IP1, TNXA, H1-2, CABP5, PTPRS, PLCG2, VGLL4, LAMP5, ATP13A4, FERMT3, ACCS, TSPAN33, CENPT, BLOC1S1, PRR4, SLC7A1, RETREG2, C12orf57, TCF19, MTHFD2, SEC14L5,
CHRNA2, DNM1, AP003068.18, BLOC1S5-TXNDC5, GRIPAP1, MOB3C, IDH3G, RPS19BP1, KIFC3, MPL, NEDD8-MDP1, KANSL3, TMED9, CTSW, TATDN2, STRN4, RNPEPL1, IGLC3, MAGED2, ZNF358, KIF28P, TM2D2, TNFRSF14, BTN3A1, TRBV28,
IRAG1, CTD-3214H19.4, GALM, COPE, RHD, PYGB, ANXA3, AC129492.1, AQP9, NBEAL2, TLR5, TNFRSF11A, CTB-159G17.4, TRIM34, C1orf174, RIPOR3, BTBD2, TAF10, SRC, INKA1, MTA1, MTFR1L, RUFY1, DOK3, FAM32A,
RFNG, SERPINB6, TMX4, ZC4H2, PDIA5, CIC, LRRC32, SLC24A3, PLEK, GABRD, DENND2C, SPINT2, CDIP1, RBCK1, DBNL, IER2, SEMA4D, MYO18B, RIMBP3C, CPSF1, FSTL1, RPS10-NUDT3, FRG1, RAMP1, SPIN2B
